# CPC010 A375 6H-BRD-K05331696-10.0

Organism: Homo sapiens
Source: Enrichr library LINCS L1000 Chem Pert
Set type: genes differentially expressed after treatment with a drug or compound
Resource: https://clue.io/

Up-regulated or higher (57):
- HLF (HLF transcription factor, PAR bZIP family member)
- ACSL5 (acyl-CoA synthetase long chain family member 5)
- GNG5 (G protein subunit gamma 5)
- LAMB4 (laminin subunit beta 4)
- DICER1 (dicer 1, ribonuclease III)
- HSPH1 (heat shock protein family H (Hsp110) member 1)
- VPS26C (VPS26 endosomal protein sorting factor C)
- HSP90B1 (heat shock protein 90 beta family member 1)
- AMZ2 (archaelysin family metallopeptidase 2)
- CASKIN2 (CASK interacting protein 2)
- E2F3 (E2F transcription factor 3)
- SLC27A3 (solute carrier family 27 member 3)
- ALDOB (aldolase, fructose-bisphosphate B)
- TMEM258 (transmembrane protein 258)
- CD68 (CD68 molecule)
- ZNF821 (zinc finger protein 821)
- DTL (denticleless E3 ubiquitin protein ligase adapter)
- AAK1 (AP2 associated kinase 1)
- EIF3D (eukaryotic translation initiation factor 3 subunit D)
- PRY (PTPN13 like Y-linked)
- IGFBP1 (insulin like growth factor binding protein 1)
- ST3GAL6 (ST3 beta-galactoside alpha-2,3-sialyltransferase 6)
- IL17RC (interleukin 17 receptor C)
- KRT31 (keratin 31)
- CENPQ (centromere protein Q)
- KANSL2 (KAT8 regulatory NSL complex subunit 2)
- CDHR1 (cadherin related family member 1)
- BRCA2 (BRCA2 DNA repair associated)
- PNLIPRP2 (pancreatic lipase related protein 2 (gene/pseudogene))
- IGFBP2 (insulin like growth factor binding protein 2)
- AURKA (aurora kinase A)
- ADCY2 (adenylate cyclase 2)
- CRY2 (cryptochrome circadian regulator 2)
- ANKRD12 (ankyrin repeat domain 12)
- GABRA4 (gamma-aminobutyric acid type A receptor subunit alpha4)
- EP300 (EP300 lysine acetyltransferase)
- MELK (maternal embryonic leucine zipper kinase)
- C6orf62 (chromosome 6 open reading frame 62)
- ALDH3A2 (aldehyde dehydrogenase 3 family member A2)
- GPRASP3 (G protein-coupled receptor associated sorting protein family member 3)
- IGHM (immunoglobulin heavy constant mu)
- CD81 (CD81 molecule)
- C5 (complement C5)
- PTK2B (protein tyrosine kinase 2 beta)
- ZNF586 (zinc finger protein 586)
- EMILIN1 (elastin microfibril interfacer 1)
- SYNGR3 (synaptogyrin 3)
- KAT7 (lysine acetyltransferase 7)
- NRG1 (neuregulin 1)
- ARHGAP35 (Rho GTPase activating protein 35)
- KHDRBS3 (KH RNA binding domain containing, signal transduction associated 3)
- ITGB3 (integrin subunit beta 3)
- APOOL (apolipoprotein O like)
- PMPCA (peptidase, mitochondrial processing subunit alpha)
- NR2F6 (nuclear receptor subfamily 2 group F member 6)
- APOC4 (apolipoprotein C4)
- CLN3 (CLN3 lysosomal/endosomal transmembrane protein, battenin)

Down-regulated or lower (48):
- ACAA2 (acetyl-CoA acyltransferase 2)
- ACSBG1 (acyl-CoA synthetase bubblegum family member 1)
- ACTB (actin beta)
- ADRB3 (adrenoceptor beta 3)
- ALDH7A1 (aldehyde dehydrogenase 7 family member A1)
- ARHGAP33 (Rho GTPase activating protein 33)
- ASAP3 (ArfGAP with SH3 domain, ankyrin repeat and PH domain 3)
- BBIP1 (BBSome interacting protein 1)
- CA4 (carbonic anhydrase 4)
- CANX (calnexin)
- CAPN10 (calpain 10)
- CARMIL1 (capping protein regulator and myosin 1 linker 1)
- CCDC40 (coiled-coil domain 40 molecular ruler complex subunit)
- CCNC (cyclin C)
- CDC42BPA (CDC42 binding protein kinase alpha)
- CDK1 (cyclin dependent kinase 1)
- CHML (CHM like Rab escort protein)
- CHRNA3 (cholinergic receptor nicotinic alpha 3 subunit)
- CLCA2 (chloride channel accessory 2)
- COPS7B (COP9 signalosome subunit 7B)
- COPZ1 (coat protein complex I subunit zeta 1)
- CPNE6 (copine 6)
- CPOX (coproporphyrinogen oxidase)
- CPSF7 (cleavage and polyadenylation specific factor 7)
- DCAF8 (DDB1 and CUL4 associated factor 8)
- DYNLT3 (dynein light chain Tctex-type 3)
- EBP (EBP cholestenol delta-isomerase)
- EHBP1 (EH domain binding protein 1)
- EPS8L2 (EPS8 signaling adaptor L2)
- EYA2 (EYA transcriptional coactivator and phosphatase 2)
- FOXG1 (forkhead box G1)
- GABBR1 (gamma-aminobutyric acid type B receptor subunit 1)
- HBB (hemoglobin subunit beta)
- HLA-DMA (major histocompatibility complex, class II, DM alpha)
- HSPA1A (heat shock protein family A (Hsp70) member 1A)
- IKBKB (inhibitor of nuclear factor kappa B kinase subunit beta)
- ITGA2B (integrin subunit alpha 2b)
- LINC01565 (long independently transcribed non-coding RNA 1565)
- LMO4 (LIM domain only 4)
- PRDM2 (PR/SET domain 2)
- RBPMS (RNA binding protein, mRNA processing factor)
- SGCB (sarcoglycan beta)
- SKIC2 (SKI2 subunit of superkiller complex)
- TAPBPL (TAP binding protein like)
- TOP2A (DNA topoisomerase II alpha)
- WASHC3 (WASH complex subunit 3)
- ZNF10 (zinc finger protein 10)
- ZNF783 (zinc finger protein 783)
